Gene list: Campylobacter Concisus Pathotypes Unswcd GSE84337 1
Species: Homo sapiens
Database: Enrichr library RNAseq Automatic GEO Signatures Human
Study: GSE84337
Set type: genes differentially expressed between conditions of a GEO RNA-seq study

Up-regulated or higher (250):
AARSD1, TYMS, CH507-9B2.5, FGFBP1, CZIB, HTRA2, SLCO2A1, GREP1, CABP5, FUOM, MAMDC2, GALNT7, RPS4XP16, RPS23P8, TNFRSF11A, ATP5MC1, RAB7B, HDHD5, RP11-1415C14.4, SDC1, C3, NOSIP, ACSL4, LRP8, RP11-1319K7.1,
MARVELD1, TET1, TUBB4B, MRPS18B, KRT8P37, RPS10, DDT, CHCHD10, COX4I1, IKBKE, ABHD17C, GPX1, CDH4, VPS18, NPDC1, CTXND1, GATD3, BCRP2, EDC3, XXBAC-BPG32J3.20, NDUFS8, ATP6V0E2, CCDC9B, NOTCH4, B9D2,
IRX4, MRPL24, HNRNPAB, ZRSR2P1, PGAM1, SERPINE1, TNFAIP3, DNAJA2, ALDH3A1, COXFA4L3, MIF, ALKBH7, ALYREF, MT1E, MT1X, RAD23A, TAP2, OVCA2, PGP, AC129492.1, ADAM8, RAB4B-EGLN2, RPL18, DOK1, RP11-195E2.2,
STRA13, ALDH1A3, HOXC10, EEF1A1P5, PDXP, CHCHD4, PODXL2, SMAD6, LIPM, ASPHD1, PSCA, ETFB, DCTPP1, AL513122.1, BTN3A2, SAPCD1, C1QBP, VIPR1, POLR2I, AP1S1, EHMT2, TMEM229A, TNNT2, FBXL22, CYP1B1,
MT-ND3, IFITM2, EIF4A3, CCL2, HIGD2A, AZGP1, DEGS2, SDK1, ROMO1, PSPC1, TUBB2A, POLD2, CCM2, LSM2, ACTB, IZUMO2, PCDHGC3, TFPI2, AARD, CEMIP, CREB3L1, MT-ND4L, ARHGEF40, SELENOH, SCFD2,
MANEAL, RPP25, ZNF593, HMGCS2, ADGRF1, PPP5C, SNRPD2, HOXA10, POLR2H, PKDCC, SMIM3, TMEM45B, NDUFA3, WNT5A, ENC1, RGPD5, SEMA4G, AKIP1, HTRA3, BIRC3, MT2A, GAL, TAP1, MGAM2, PSMB8,
NDUFS6, NFKBIA, MMD, RPL35, CA12, RP11-15K19.2, TTC22, MAP3K5, RGS19, LRRN4, ST6GALNAC4, GUK1, MYL11, SCAND1, NOS2, MRPS26, ATP5IF1, UCP2, ZNF853, LFNG, PMP22, STUB1, NPPB, RPS21, TARS2,
FECH, MCRIP2, TOB1, CLCN2, SELENOW, TFF3, PAM16, SAMD1, ATPAF2, HOXB6, GJA1, AC002398.9, GABRQ, FTL, DAB2IP, MRPL12, TRAPPC5, CTD-2062F14.2, KCNC4, LSM4, MFAP5, PIK3R2, KLHL5, RP5-1028K7.3, NHP2,
ZNF608, CA14, CYC1, NDUFC2, SLC30A2, NPAS1, ACTG1, RP11-45M22.4, ALPP, TH, MRPL34, RP11-705C15.2, ZFP36L2, LAMTOR5, EFNA2, NLRP7, TUBB2B, ACOXL, FBP1, TUBB, CYP1A1, LSM7, PTPMT1, HLA-B, DBNDD1,
SERF2, MT1F, FOXP3, TAF15, JMJD7-PLA2G4B, AC004057.1, SLC25A11, COL26A1, ZIC5, UQCRFS1P1, SPECC1L-ADORA2A, SPIN2A, GTF2H2B, MYLIP, SYS1-DBNDD2, IFI30, RP11-468E2.1, CLMB, HOXA13, CRLS1, VGF, CLDN2, TESC, HNRNPD, TTLL11

Down-regulated or lower (250):
CHKA, ATP8A2, SEMA3C, INPP1, CCND2, ERN1, GSK3B, RHPN2, PROSER1, SYBU, FOSL1, CEBPG, ELL2, KANK4, FAM47E-STBD1, SLC38A1, DSC2, INSIG1, ASNSP1, NIBAN1, SH2B3, MARCKS, RBM15, RP4-539M6.19, JDP2,
MSMO1, HMGCR, KDM7A, WTAPP1, AARS1, GAREM1, ATRX, RAB11FIP1, MEIS2, NAB1, EREG, COL6A6, H1-0, TTC9, PCDH19, RP11-52B19.10, TES, ZNF704, AC026348.1, SLC7A2, SPIRE1, HNRNPA1P33, RNF41, FGFR2, POLI,
CLCF1, NPC1, MICAL2, SIRT5, ZNF391, CLIP1, MET, FUT1, ATG9B, SMG1P6, PSD3, KLF3, CCDC162P, GSDMB, CD109, ALDH1L2, ZBTB44, KIF21A, AKTIP, SLC7A11, LIMK2, GPT2, DIAPH2, MCOLN3, SQLE,
SESN2, JMJD1C, SLC7A1, RP11-598P20.5, TP53INP1, SLC39A14, GAB1, KRT80, AMOTL2, PLEKHG4B, TUFT1, TULP3, EFNB2, KLF10, ATXN3, PRSS12, HMGCS1, RP11-432B6.3, NR1D2, DHRS2, NRCAM, GARS1, MBNL2, JAG1, CHD2,
ZC3H11A, ZCCHC8, XBP1, SENP5, UBALD2, AREG, SMOX, ZBTB40, BMAL1, SCEL, PLEKHH2, SSBP3, FOXO3, LURAP1L, CARS1, AKAP12, HEG1, ATF3, TJP1, SPTBN1, FREY1, PTPN13, MS4A2, ZNF638, HBEGF,
DGKI, LCAT, NAIP, RP11-977G19.10, SLC1A3, ADM2, INHBE, DMPK, DDIT3, SCD, PHGDH, VEGFA, FSIP2, CTD-2132N18.3, STK39, MPP2, LDLR, FMC1-LUC7L2, OLFML1, SYNE1, PPT2-EGFL8, PRLR, RP11-542C16.2, CGB3, COL6A5,
LPIN1, ZNF354A, TRIB3, TNFRSF10B, GRHL2, TSPYL2, CNOT12, PCK2, XXBAC-BPG246D15.9, AC255361.1, GTPBP2, USP28, LMO4, L1TD1, JMY, MXD1, VLDLR, SMAD2, NRXN3, CHRNG, AC104534.3, BTBD8, ADORA2A, LY6G5B, RGPD6,
LATS2, PHLDA1, PSAT1, RP4-740C4.5, RHOBTB1, ISCA1P1, PLCB1, RP11-287D1.3, DDIT4, PALM2AKAP2, CD55, PPP1R15A, ZNF578, FGFR1, XPOT, UNC5B, PTPRZ1, SYDE2, UTRN, PTPRH, BEST1, MTHFD2, GALNT6, TEAD1, KCNIP2,
SAMD4A, LCLAT1, GNAL, IZUMO1, ST6GALNAC2, ERRFI1, LMO7, CHAC1, DESI2, PKP2, SLC1A4, GDF15, HAPSTR1, SCN7A, PLA2G4B, AC007192.4, RP11-468E2.2, EEA1, PEAK1, ARRDC4, STC2, SLC38A2, GCNT2, AC024937.6, EGR1,
TXNIP, GPR155, BLTP3A, SLC26A4, ZBED6, ASNS, GREB1L, AP000275.65, DSP, TRIM45, SGMS2, GRB10, CLDN1, TRIML2, GAB2, ZBTB34, CEP68, PER3, RP11-26J3.4, MMP14, DCAF6, SESN3, PGCKA1, CTDSP2, KDM4A
